Organism: Homo sapiens
Source: Harmonizome dataset Tahoe Therapeutics Tahoe 100M Perturbation Atlas
Set type: drug perturbation
Association: gene-drug perturbation associations by differential expression of gene following drug perturbation
Measurement: gene expression by RNA-seq

Increased expression (100):
- GPRC5A (G protein-coupled receptor class C group 5 member A)
- FAT1 (FAT atypical cadherin 1)
- PRELID2 (PRELI domain containing 2)
- RPS2 (ribosomal protein S2)
- RPL3 (ribosomal protein L3)
- EEF2 (eukaryotic translation elongation factor 2)
- SRRM2 (serine/arginine repetitive matrix 2)
- RPS12 (ribosomal protein S12)
- RPS6 (ribosomal protein S6)
- CCSER1 (coiled-coil serine rich protein 1)
- GAPDH (glyceraldehyde-3-phosphate dehydrogenase)
- ZSWIM6 (zinc finger SWIM-type containing 6)
- PARD3B (par-3 family cell polarity regulator beta)
- ASPH (aspartate beta-hydroxylase)
- PKP2 (plakophilin 2)
- ATXN1 (ataxin 1)
- ARHGAP26 (Rho GTPase activating protein 26)
- MUC13 (mucin 13, cell surface associated)
- SPTBN1 (spectrin beta, non-erythrocytic 1)
- EEF1A1 (eukaryotic translation elongation factor 1 alpha 1)
- SQSTM1 (sequestosome 1)
- TNFRSF21 (TNF receptor superfamily member 21)
- RPL13A (ribosomal protein L13a)
- CEMIP2 (cell migration inducing hyaluronidase 2)
- ANXA2 (annexin A2)
- EGR1 (early growth response 1)
- TXNRD1 (thioredoxin reductase 1)
- EPHA2 (EPH receptor A2)
- MYH9 (myosin heavy chain 9)
- INTS6 (integrator complex subunit 6)
- POTEF (POTE ankyrin domain family member F)
- PCBP2 (poly(rC) binding protein 2)
- BRD2 (bromodomain containing 2)
- TNFRSF10B (TNF receptor superfamily member 10b)
- SHROOM3 (shroom family member 3)
- SORL1 (sortilin related receptor 1)
- DSCAM (DS cell adhesion molecule)
- HSPA8 (heat shock protein family A (Hsp70) member 8)
- CLDN4 (claudin 4)
- PHLDA1 (pleckstrin homology like domain family A member 1)
- EIF4B (eukaryotic translation initiation factor 4B)
- P4HB (prolyl 4-hydroxylase subunit beta)
- RPL21 (ribosomal protein L21)
- POLR2A (RNA polymerase II subunit A)
- CDK19 (cyclin dependent kinase 19)
- APLP2 (amyloid beta precursor like protein 2)
- EXT1 (exostosin glycosyltransferase 1)
- EEF1G (eukaryotic translation elongation factor 1 gamma)
- MDM2 (MDM2 proto-oncogene)
- TMTC2 (transmembrane O-mannosyltransferase targeting cadherins 2)
- ANK3 (ankyrin 3)
- SLC12A2 (solute carrier family 12 member 2)
- RAD51B (RAD51 paralog B)
- ARIH1 (ariadne RBR E3 ubiquitin protein ligase 1)
- VMP1 (vacuole membrane protein 1)
- MCL1 (MCL1 apoptosis regulator, BCL2 family member)
- SAMD5 (sterile alpha motif domain containing 5)
- CALU (calumenin)
- RPL28 (ribosomal protein L28)
- VPS13B (vacuolar protein sorting 13 homolog B)
- HSP90AB1 (heat shock protein 90 alpha family class B member 1)
- NDRG1 (N-myc downstream regulated 1)
- SEC31A (SEC31 homolog A, COPII component)
- MBD5 (methyl-CpG binding domain protein 5)
- UGT1A6 (UDP glucuronosyltransferase family 1 member A6)
- KMT2D (lysine methyltransferase 2D)
- FTH1 (ferritin heavy chain 1)
- RPL27 (ribosomal protein L27)
- KIF16B (kinesin family member 16B)
- PHLPP1 (PH domain and leucine rich repeat protein phosphatase 1)
- EPB41L2 (erythrocyte membrane protein band 4.1 like 2)
- ANO6 (anoctamin 6)
- PTPRG (protein tyrosine phosphatase receptor type G)
- PGM3 (phosphoglucomutase 3)
- SMYD3 (SET and MYND domain containing 3)
- UACA (uveal autoantigen with coiled-coil domains and ankyrin repeats)
- HIVEP2 (HIVEP zinc finger 2)
- SHB (SH2 domain containing adaptor protein B)
- RPS8 (ribosomal protein S8)
- AFF1 (ALF transcription elongation factor 1)
- FOS (Fos proto-oncogene, AP-1 transcription factor subunit)
- ERRFI1 (ERBB receptor feedback inhibitor 1)
- ARF4 (ARF GTPase 4)
- ITPR2 (inositol 1,4,5-trisphosphate receptor type 2)
- EFNB2 (ephrin B2)
- RPSA (ribosomal protein SA)
- IRF1 (interferon regulatory factor 1)
- FHL2 (four and a half LIM domains 2)
- ARL15 (ARF like GTPase 15)
- DUSP5 (dual specificity phosphatase 5)
- HNRNPA1 (heterogeneous nuclear ribonucleoprotein A1)
- TNRC18 (trinucleotide repeat containing 18)
- MGAT5 (alpha-1,6-mannosylglycoprotein 6-beta-N-acetylglucosaminyltransferase)
- GBE1 (1,4-alpha-glucan branching enzyme 1)
- WWOX (WW domain containing oxidoreductase)
- WNK1 (WNK lysine deficient protein kinase 1)
- NEDD4L (NEDD4 like E3 ubiquitin protein ligase)
- TRIM2 (tripartite motif containing 2)
- SIPA1L1 (signal induced proliferation associated 1 like 1)
- EREG (epiregulin)

Decreased expression (100):
- LGR5 (leucine rich repeat containing G protein-coupled receptor 5)
- TMSB10 (thymosin beta 10)
- PTPRR (protein tyrosine phosphatase receptor type R)
- CD55 (CD55 molecule (Cromer blood group))
- PTMA (prothymosin alpha)
- HSPA5 (heat shock protein family A (Hsp70) member 5)
- EPS8 (EGFR pathway substrate 8, signaling adaptor)
- TPT1 (tumor protein, translationally-controlled 1)
- KRT18 (keratin 18)
- THSD4 (thrombospondin type 1 domain containing 4)
- RPLP1 (ribosomal protein lateral stalk subunit P1)
- DSG2 (desmoglein 2)
- RPS24 (ribosomal protein S24)
- HNRNPU (heterogeneous nuclear ribonucleoprotein U)
- PARP14 (poly(ADP-ribose) polymerase family member 14)
- P3H2 (prolyl 3-hydroxylase 2)
- AHNAK (AHNAK nucleoprotein)
- KLF5 (KLF transcription factor 5)
- SERPINB5 (serpin family B member 5)
- CANX (calnexin)
- F3 (coagulation factor III, tissue factor)
- LMO7 (LIM domain 7)
- IL1RAPL1 (interleukin 1 receptor accessory protein like 1)
- AOPEP (aminopeptidase O (putative))
- PIK3AP1 (phosphoinositide-3-kinase adaptor protein 1)
- RRBP1 (ribosome binding protein 1)
- RBM25 (RNA binding motif protein 25)
- GMDS (GDP-mannose 4,6-dehydratase)
- FERMT1 (FERM domain containing kindlin 1)
- PALLD (palladin, cytoskeletal associated protein)
- PELI1 (pellino E3 ubiquitin protein ligase 1)
- NPSR1 (neuropeptide S receptor 1)
- COBL (cordon-bleu WH2 repeat protein)
- RPL35A (ribosomal protein L35a)
- TSPAN8 (tetraspanin 8)
- MSI2 (musashi RNA binding protein 2)
- S100A6 (S100 calcium binding protein A6)
- RAP1B (RAP1B, member of RAS oncogene family)
- SERINC5 (serine incorporator 5)
- EPCAM (epithelial cell adhesion molecule)
- RPL31 (ribosomal protein L31)
- CCND1 (cyclin D1)
- SP100 (SP100 nuclear body protein)
- RPL34 (ribosomal protein L34)
- IFI6 (interferon alpha inducible protein 6)
- NPM1 (nucleophosmin 1)
- TAF1D (TATA-box binding protein associated factor, RNA polymerase I subunit D)
- YWHAZ (tyrosine 3-monooxygenase/tryptophan 5-monooxygenase activation protein zeta)
- CEACAM5 (CEA cell adhesion molecule 5)
- NRN1 (neuritin 1)
- PPP2R2A (protein phosphatase 2 regulatory subunit Balpha)
- XAF1 (XIAP associated factor 1)
- RPL4 (ribosomal protein L4)
- MARCHF6 (membrane associated ring-CH-type finger 6)
- ZFP36L2 (ZFP36 like 2 zinc finger CCCH-type)
- SERBP1 (SERPINE1 mRNA binding protein 1)
- NT5C2 (5'-nucleotidase, cytosolic II)
- IFIH1 (interferon induced with helicase C domain 1)
- TPI1 (triosephosphate isomerase 1)
- UBE3C (ubiquitin protein ligase E3C)
- UBE2H (ubiquitin conjugating enzyme E2 H)
- B4GALNT3 (beta-1,4-N-acetyl-galactosaminyltransferase 3)
- RIGI (RNA sensor RIG-I)
- HERC6 (HECT and RLD domain containing E3 ubiquitin protein ligase family member 6)
- MATR3 (matrin 3)
- ESYT2 (extended synaptotagmin 2)
- HNRNPH1 (heterogeneous nuclear ribonucleoprotein H1)
- HSP90B1 (heat shock protein 90 beta family member 1)
- RPL32 (ribosomal protein L32)
- IQGAP2 (IQ motif containing GTPase activating protein 2)
- HNRNPD (heterogeneous nuclear ribonucleoprotein D)
- FBXO11 (F-box protein 11)
- NAP1L1 (nucleosome assembly protein 1 like 1)
- IER3 (immediate early response 3)
- RSL1D1 (ribosomal L1 domain containing 1)
- RPS27A (ribosomal protein S27a)
- HPGD (15-hydroxyprostaglandin dehydrogenase)
- CDK6 (cyclin dependent kinase 6)
- NPEPPS (aminopeptidase puromycin sensitive)
- HS6ST2 (heparan sulfate 6-O-sulfotransferase 2)
- PERP (p53 apoptosis effector related to PMP22)
- HSD17B12 (hydroxysteroid 17-beta dehydrogenase 12)
- PITPNC1 (phosphatidylinositol transfer protein cytoplasmic 1)
- SULF2 (sulfatase 2)
- PLAC8 (placenta associated 8)
- CEACAM6 (CEA cell adhesion molecule 6)
- SCD (stearoyl-CoA desaturase)
- PRKDC (protein kinase, DNA-activated, catalytic subunit)
- TPM4 (tropomyosin 4)
- GNAS (GNAS complex locus)
- SH3D19 (SH3 domain containing 19)
- DDX17 (DEAD-box helicase 17)
- OSBPL3 (oxysterol binding protein like 3)
- MCU (mitochondrial calcium uniporter)
- CCNI (cyclin I)
- IARS1 (isoleucyl-tRNA synthetase 1)
- RPS23 (ribosomal protein S23)
- MTHFD1L (methylenetetrahydrofolate dehydrogenase (NADP+ dependent) 1 like)
- P4HA2 (prolyl 4-hydroxylase subunit alpha 2)
- RNF217 (ring finger protein 217)

Gene set: Dimethyl fumarate_LoVo
Dimethyl fumarate perturbation in LoVo cell line (Tahoe Therapeutics)
